# Ritonavir_NCI-H1573

Organism: Homo sapiens
Source: Harmonizome dataset Tahoe Therapeutics Tahoe 100M Perturbation Atlas
Set type: drug perturbation
Association: gene-drug perturbation associations by differential expression of gene following drug perturbation
Measurement: gene expression by RNA-seq

Ritonavir perturbation in NCI-H1573 cell line (Tahoe Therapeutics)

Increased expression (100):
- PHLDA1 (pleckstrin homology like domain family A member 1)
- EGFR (epidermal growth factor receptor)
- GAPDH (glyceraldehyde-3-phosphate dehydrogenase)
- THSD4 (thrombospondin type 1 domain containing 4)
- INTS6 (integrator complex subunit 6)
- PDLIM5 (PDZ and LIM domain 5)
- GRAMD1B (GRAM domain containing 1B)
- SLTM (SAFB like transcription modulator)
- MCL1 (MCL1 apoptosis regulator, BCL2 family member)
- NABP1 (nucleic acid binding protein 1)
- VMP1 (vacuole membrane protein 1)
- IMMP2L (inner mitochondrial membrane peptidase subunit 2)
- HSP90AA1 (heat shock protein 90 alpha family class A member 1)
- SAMD4A (sterile alpha motif domain containing 4A)
- PM20D1 (peptidase M20 domain containing 1)
- SEMA3C (semaphorin 3C)
- ZNF638 (zinc finger protein 638)
- HERC4 (HECT and RLD domain containing E3 ubiquitin protein ligase 4)
- BCAR3 (BCAR3 adaptor protein, NSP family member)
- MYOF (myoferlin)
- DOCK5 (dedicator of cytokinesis 5)
- RAD51B (RAD51 paralog B)
- PCBP2 (poly(rC) binding protein 2)
- FNDC3B (fibronectin type III domain containing 3B)
- PHLDB2 (pleckstrin homology like domain family B member 2)
- MSN (moesin)
- CCSER1 (coiled-coil serine rich protein 1)
- TRIP12 (thyroid hormone receptor interactor 12)
- ITGA2 (integrin subunit alpha 2)
- ZSWIM6 (zinc finger SWIM-type containing 6)
- PABPC1 (poly(A) binding protein cytoplasmic 1)
- CEMIP (cell migration inducing hyaluronidase 1)
- DOCK1 (dedicator of cytokinesis 1)
- LPP (LIM domain containing preferred translocation partner in lipoma)
- TNFAIP8 (TNF alpha induced protein 8)
- JMJD1C (jumonji domain containing 1C)
- NFKB1 (nuclear factor kappa B subunit 1)
- TRAPPC9 (trafficking protein particle complex subunit 9)
- HIVEP2 (HIVEP zinc finger 2)
- ETS1 (ETS proto-oncogene 1, transcription factor)
- RIMS2 (regulating synaptic membrane exocytosis 2)
- MAML3 (mastermind like transcriptional coactivator 3)
- GPHN (gephyrin)
- SCEL (sciellin)
- BMP6 (bone morphogenetic protein 6)
- CEACAM6 (CEA cell adhesion molecule 6)
- ASAP1 (ArfGAP with SH3 domain, ankyrin repeat and PH domain 1)
- BRIP1 (BRCA1 interacting DNA helicase 1)
- NEDD4L (NEDD4 like E3 ubiquitin protein ligase)
- SMOC1 (SPARC related modular calcium binding 1)
- SMYD3 (SET and MYND domain containing 3)
- RALGAPA2 (Ral GTPase activating protein catalytic subunit alpha 2)
- TANC2 (tetratricopeptide repeat, ankyrin repeat and coiled-coil containing 2)
- STAT3 (signal transducer and activator of transcription 3)
- IGFBP5 (insulin like growth factor binding protein 5)
- IGFBP3 (insulin like growth factor binding protein 3)
- SKIL (SKI like proto-oncogene)
- ATP11A (ATPase phospholipid transporting 11A)
- MBNL1 (muscleblind like splicing regulator 1)
- PTK2 (protein tyrosine kinase 2)
- FAF1 (Fas associated factor 1)
- KMT2E (lysine methyltransferase 2E (inactive))
- RALGAPA1 (Ral GTPase activating protein catalytic subunit alpha 1)
- LRBA (LPS responsive beige-like anchor protein)
- RASAL2 (RAS protein activator like 2)
- PACS1 (phosphofurin acidic cluster sorting protein 1)
- CDK2AP2 (cyclin dependent kinase 2 associated protein 2)
- CMIP (c-Maf inducing protein)
- AKAP13 (A-kinase anchoring protein 13)
- CAPZA2 (capping actin protein of muscle Z-line subunit alpha 2)
- NTN4 (netrin 4)
- PLS3 (plastin 3)
- CCNL1 (cyclin L1)
- SRGAP1 (SLIT-ROBO Rho GTPase activating protein 1)
- FOXP1 (forkhead box P1)
- USP34 (ubiquitin specific peptidase 34)
- MAST4 (microtubule associated serine/threonine kinase family member 4)
- EIF4G1 (eukaryotic translation initiation factor 4 gamma 1)
- DTNA (dystrobrevin alpha)
- HECTD1 (HECT domain E3 ubiquitin protein ligase 1)
- FNDC3A (fibronectin type III domain containing 3A)
- DST (dystonin)
- HOMER1 (homer scaffold protein 1)
- DIP2B (DIP2 acetate--CoA ligase B (putative))
- GPRC5A (G protein-coupled receptor class C group 5 member A)
- HSPA8 (heat shock protein family A (Hsp70) member 8)
- TEAD1 (TEA domain transcription factor 1)
- DNAH14 (dynein axonemal heavy chain 14)
- ITGB1 (integrin subunit beta 1)
- BABAM2 (BRISC and BRCA1 A complex member 2)
- DOCK4 (dedicator of cytokinesis 4)
- CAV2 (caveolin 2)
- GSK3B (glycogen synthase kinase 3 beta)
- FBXL17 (F-box and leucine rich repeat protein 17)
- CRIM1 (cysteine rich transmembrane BMP regulator 1)
- MAP7 (microtubule associated protein 7)
- CATSPERB (catsper channel auxiliary subunit beta)
- STK24 (serine/threonine kinase 24)
- MIPOL1 (mirror-image polydactyly 1)
- DIAPH1 (diaphanous related formin 1)

Decreased expression (100):
- TMSB10 (thymosin beta 10)
- TPT1 (tumor protein, translationally-controlled 1)
- TXNRD1 (thioredoxin reductase 1)
- NAMPT (nicotinamide phosphoribosyltransferase)
- H1-0 (H1.0 linker histone)
- HSPA5 (heat shock protein family A (Hsp70) member 5)
- PTGS2 (prostaglandin-endoperoxide synthase 2)
- NDRG1 (N-myc downstream regulated 1)
- PGK1 (phosphoglycerate kinase 1)
- PTMA (prothymosin alpha)
- SEMA4B (semaphorin 4B)
- FAM13A (family with sequence similarity 13 member A)
- CD55 (CD55 molecule (Cromer blood group))
- CYP24A1 (cytochrome P450 family 24 subfamily A member 1)
- HDLBP (high density lipoprotein binding protein)
- RPS24 (ribosomal protein S24)
- LAMB3 (laminin subunit beta 3)
- KRT18 (keratin 18)
- ATP1B1 (ATPase Na+/K+ transporting subunit beta 1)
- GCLC (glutamate-cysteine ligase catalytic subunit)
- ZMYND8 (zinc finger MYND-type containing 8)
- ASPH (aspartate beta-hydroxylase)
- NGLY1 (N-glycanase 1)
- RPS3 (ribosomal protein S3)
- LAMC2 (laminin subunit gamma 2)
- RAB1A (RAB1A, member RAS oncogene family)
- CAMTA1 (calmodulin binding transcription activator 1)
- LMO7 (LIM domain 7)
- ANKRD10 (ankyrin repeat domain 10)
- IFI6 (interferon alpha inducible protein 6)
- LDHA (lactate dehydrogenase A)
- S100A10 (S100 calcium binding protein A10)
- CEACAM5 (CEA cell adhesion molecule 5)
- AKR1C1 (aldo-keto reductase family 1 member C1)
- TMEM165 (transmembrane protein 165)
- ACTG1 (actin gamma 1)
- RICTOR (RPTOR independent companion of MTOR complex 2)
- SEPTIN2 (septin 2)
- MYL12A (myosin light chain 12A)
- RBPJ (recombination signal binding protein for immunoglobulin kappa J region)
- ABLIM1 (actin binding LIM protein 1)
- RPL35A (ribosomal protein L35a)
- GM2A (ganglioside GM2 activator)
- ANXA2 (annexin A2)
- PRRC2C (proline rich coiled-coil 2C)
- S100A6 (S100 calcium binding protein A6)
- NDE1 (nudE neurodevelopment protein 1)
- SCD (stearoyl-CoA desaturase)
- KDM3A (lysine demethylase 3A)
- HLA-B (major histocompatibility complex, class I, B)
- CANX (calnexin)
- ARFGEF2 (ARF guanine nucleotide exchange factor 2)
- FTL (ferritin light chain)
- BRWD3 (bromodomain and WD repeat domain containing 3)
- MARF1 (meiosis regulator and mRNA stability factor 1)
- PPP6R3 (protein phosphatase 6 regulatory subunit 3)
- OGA (O-GlcNAcase)
- MORF4L2 (mortality factor 4 like 2)
- EGR1 (early growth response 1)
- RPS12 (ribosomal protein S12)
- DNAJC3 (DnaJ heat shock protein family (Hsp40) member C3)
- TOP1 (DNA topoisomerase I)
- WDR45B (WD repeat domain 45B)
- KANSL1 (KAT8 regulatory NSL complex subunit 1)
- CAV1 (caveolin 1)
- BRWD1 (bromodomain and WD repeat domain containing 1)
- RPL34 (ribosomal protein L34)
- HOOK2 (hook microtubule tethering protein 2)
- ARRDC3 (arrestin domain containing 3)
- HSP90B1 (heat shock protein 90 beta family member 1)
- GNPDA1 (glucosamine-6-phosphate deaminase 1)
- ZNF292 (zinc finger protein 292)
- AGR2 (anterior gradient 2, protein disulphide isomerase family member)
- UBE2D3 (ubiquitin conjugating enzyme E2 D3)
- SEC31A (SEC31 homolog A, COPII component)
- RPS25 (ribosomal protein S25)
- RPS27A (ribosomal protein S27a)
- S100P (S100 calcium binding protein P)
- PJA2 (praja ring finger ubiquitin ligase 2)
- HBP1 (HMG-box transcription factor 1)
- B2M (beta-2-microglobulin)
- DDX5 (DEAD-box helicase 5)
- MAP3K2 (mitogen-activated protein kinase kinase kinase 2)
- PPP2R2A (protein phosphatase 2 regulatory subunit Balpha)
- PKM (pyruvate kinase M1/2)
- ENO1 (enolase 1)
- LRP1B (LDL receptor related protein 1B)
- SEC61G (SEC61 translocon subunit gamma)
- SEC24D (SEC24 homolog D, COPII component)
- RPL37 (ribosomal protein L37)
- SPAG9 (sperm associated antigen 9)
- S100A9 (S100 calcium binding protein A9)
- UBE2O (ubiquitin conjugating enzyme E2 O)
- ZC3H11A (zinc finger CCCH-type containing 11A)
- SDC4 (syndecan 4)
- SQSTM1 (sequestosome 1)
- UVRAG (UV radiation resistance associated)
- RPL37A (ribosomal protein L37a)
- SPTSSA (serine palmitoyltransferase small subunit A)
- KCMF1 (potassium channel modulatory factor 1)
